Gene list: CPC020 MCF7 24H-BRD-A48631911-10.0
Species: Homo sapiens
Database: Enrichr library LINCS L1000 Chem Pert
Set type: genes differentially expressed after treatment with a drug or compound
Resource: https://clue.io/

Up-regulated or higher (19):
KDM6A KDM4A MTCL1 ARHGAP33 EIF5A CLEC7A COPZ1 ANKRD26 ARID4B RBCK1 XK P2RY14 ATP6V0E1 HBB COMT ARHGAP32 P2RY2 IGF1R IDH3A

Down-regulated or lower (8):
DYNLL1, EEF1D, ZNF451, GATA3, BABAM2, BTC, CGGBP1, ERAP1
